LJP009 PC3 24H-PF 573228-10
Homo sapiens, Enrichr library LINCS L1000 Chem Pert

Set type: genes differentially expressed after treatment with a drug or compound
Resource: https://clue.io/

Up-regulated or higher (72):
- ACKR3 (atypical chemokine receptor 3)
- AGR2 (anterior gradient 2, protein disulphide isomerase family member)
- AKR1B10 (aldo-keto reductase family 1 member B10)
- AKR1C3 (aldo-keto reductase family 1 member C3)
- AOPEP (aminopeptidase O (putative))
- AREG (amphiregulin)
- ATP1B1 (ATPase Na+/K+ transporting subunit beta 1)
- BASP1 (brain abundant membrane attached signal protein 1)
- BIRC3 (baculoviral IAP repeat containing 3)
- BNIP3 (BCL2 interacting protein 3)
- BNIP3L (BCL2 interacting protein 3 like)
- CCL20 (C-C motif chemokine ligand 20)
- CDH3 (cadherin 3)
- CDKN1A (cyclin dependent kinase inhibitor 1A)
- CEACAM6 (CEA cell adhesion molecule 6)
- CES1 (carboxylesterase 1)
- CLDND1 (claudin domain containing 1)
- CLU (clusterin)
- CRIP2 (cysteine rich protein 2)
- CSTA (cystatin A)
- DIPK1A (divergent protein kinase domain 1A)
- DNAJC10 (DnaJ heat shock protein family (Hsp40) member C10)
- DST (dystonin)
- ENO2 (enolase 2)
- FABP4 (fatty acid binding protein 4)
- FADS1 (fatty acid desaturase 1)
- FHL1 (four and a half LIM domains 1)
- FLI1 (Fli-1 proto-oncogene, ETS transcription factor)
- FNBP1 (formin binding protein 1)
- GATA3 (GATA binding protein 3)
- GPRC5A (G protein-coupled receptor class C group 5 member A)
- GRWD1 (glutamate rich WD repeat containing 1)
- GSTM3 (glutathione S-transferase mu 3)
- HBB (hemoglobin subunit beta)
- HSPB8 (heat shock protein family B (small) member 8)
- IKBKB (inhibitor of nuclear factor kappa B kinase subunit beta)
- ITGA3 (integrin subunit alpha 3)
- ITM2C (integral membrane protein 2C)
- KRT7 (keratin 7)
- LCN2 (lipocalin 2)
- MCAM (melanoma cell adhesion molecule)
- MFAP5 (microfibril associated protein 5)
- NDRG1 (N-myc downstream regulated 1)
- NEFL (neurofilament light chain)
- P4HA2 (prolyl 4-hydroxylase subunit alpha 2)
- PCP4 (Purkinje cell protein 4)
- PDZK1IP1 (PDZK1 interacting protein 1)
- PGM1 (phosphoglucomutase 1)
- PLAT (plasminogen activator, tissue type)
- PNKP (polynucleotide kinase 3'-phosphatase)
- PON2 (paraoxonase 2)
- PRKACB (protein kinase cAMP-activated catalytic subunit beta)
- PRUNE2 (prune homolog 2 with BCH domain)
- QPCT (glutaminyl-peptide cyclotransferase)
- RETREG1 (reticulophagy regulator 1)
- RHOB (ras homolog family member B)
- S100P (S100 calcium binding protein P)
- SEPTIN6 (septin 6)
- SERPINA3 (serpin family A member 3)
- SLC2A1 (solute carrier family 2 member 1)
- SLC39A8 (solute carrier family 39 member 8)
- SNAP25 (synaptosome associated protein 25)
- SORBS2 (sorbin and SH3 domain containing 2)
- SSBP2 (single stranded DNA binding protein 2)
- TFF1 (trefoil factor 1)
- TMEM45A (transmembrane protein 45A)
- TP53I3 (tumor protein p53 inducible protein 3)
- TSPAN13 (tetraspanin 13)
- TSPAN7 (tetraspanin 7)
- XIST (X inactive specific transcript)
- YPEL5 (yippee like 5)
- ZNF185 (zinc finger protein 185 with LIM domain)

Down-regulated or lower (47):
- AMDHD2 (amidohydrolase domain containing 2)
- CBX1 (chromobox 1)
- CDC25A (cell division cycle 25A)
- CENPF (centromere protein F)
- COL10A1 (collagen type X alpha 1 chain)
- COL1A2 (collagen type I alpha 2 chain)
- CXCL9 (C-X-C motif chemokine ligand 9)
- DDX3Y (DEAD-box helicase 3 Y-linked)
- EIF1AY (eukaryotic translation initiation factor 1A Y-linked)
- EZH2 (enhancer of zeste 2 polycomb repressive complex 2 subunit)
- GOLGA8A (golgin A8 family member A)
- GPNMB (glycoprotein nmb)
- GSTA1 (glutathione S-transferase alpha 1)
- HMGB2 (high mobility group box 2)
- HNRNPL (heterogeneous nuclear ribonucleoprotein L)
- IFIT3 (interferon induced protein with tetratricopeptide repeats 3)
- IPO5 (importin 5)
- JADE2 (jade family PHD finger 2)
- KDM5D (lysine demethylase 5D)
- KIF20A (kinesin family member 20A)
- LMO4 (LIM domain only 4)
- MCM4 (minichromosome maintenance complex component 4)
- MCM6 (minichromosome maintenance complex component 6)
- MSH6 (mutS homolog 6)
- MYC (MYC proto-oncogene, bHLH transcription factor)
- PCNA (proliferating cell nuclear antigen)
- PDGFRA (platelet derived growth factor receptor alpha)
- POLE2 (DNA polymerase epsilon 2, accessory subunit)
- POSTN (periostin)
- PROM1 (prominin 1)
- PRSS2 (serine protease 2)
- RFTN1 (raftlin, lipid raft linker 1)
- RPS4Y1 (ribosomal protein S4 Y-linked 1)
- RRAGD (Ras related GTP binding D)
- SEPHS1 (selenophosphate synthetase 1)
- SH3BP4 (SH3 domain binding protein 4)
- SKAP2 (src kinase associated phosphoprotein 2)
- SLC27A2 (solute carrier family 27 member 2)
- SPRY2 (sprouty RTK signaling antagonist 2)
- SRSF6 (serine and arginine rich splicing factor 6)
- STMN1 (stathmin 1)
- SUV39H1 (SUV39H1 histone lysine methyltransferase)
- TBL1XR1 (TBL1X/Y related 1)
- TCFL5 (transcription factor like 5)
- THBS2 (thrombospondin 2)
- TMSB15A (thymosin beta 15A)
- YME1L1 (YME1 like 1 ATPase)
